Srf KO mouse GSE34545 sample 2884
Mus musculus, Enrichr library Gene Perturbations from GEO

Study: GSE34545
Set type: genes differentially expressed after knockdown, knockout, mutation or overexpression of the named gene
Resource: http://www.ncbi.nlm.nih.gov/geo/

Up-regulated or higher (457):
1700025G04Rik, 2900002J02Rik, 4732496C06Rik, 6030422H21Rik, 6330531I01Rik, 9330161A08RIK, Abca8a, Ablim3, Acan, Acot1, Acp5, Adamtsl2, Adcy4, Adgra2, Adgrd1, Adgre1, Adgrf5, Adgrl4, Adh1, Adh7, Adtrp, Afap1l1, Afap1l2, Agmo, AI314604,
AI429363, AI467606, AI607873, Aif1, Alb, Aldh1a1, Alox5ap, Ang, Anpep, Apod, Apoe, Apol9b, Arhgdib, Arhgef15, Armh4, Arrb1, Aspa, Atp10d, Avpr1a, AW112010, AW555355, B230114P17Rik, B830032F12, Bace2, Basp1,
Bicc1, Bmp4, Bmp6, Bmx, C1galt1, C1qa, C1qb, C1qc, C1qtnf7, C1ra, C1s1, C2, C3, C4b, Cacna1g, Cadps2, Calml4, Card10, Casp1, Ccl11, Ccl12, Ccl19, Ccl21a, Ccl5, Ccl6,
Ccl8, Ccl9, Cd14, Cd163, Cd24a, Cd274, Cd34, Cd48, Cd52, Cd53, Cd55, Cd68, Cd74, Cdc42ep2, Chst1, Chst15, Cidec, Cldn5, Clec10a, Clec14a, Clec1a, Clec3b, Clec4a3, Clec7a, Clic5,
Clmp, Cmip, Cmtm3, Col4a4, Col8a2, Coro1a, Cox7a1, Cox8b, Coxfa4l2, Cp, Cpxm1, Cpxm2, Csf1r, Ctla2a, Ctla2b, Ctsk, Ctss, Cxcl10, Cxcl16, Cxcl9, Cybb, Cygb, Cyp2e1, Cytl1, D9Ertd720e,
Dab2, Dcn, Dll1, Dpep1, Dpt, Ebf2, Ecscr, Efemp1, Egfl7, Egflam, Lbp, Emcn, Emilin2, Enpp3, Entpd2, Eps8, Fam107a, Fap, Fbln1, Fbln7, Fcer1g, Fcgr2b, Fcgr3, Fermt3, Fgd5,
Fhl2, Fmo1, Fmod, Folr2, Fxyd5, Fxyd6, Fyn, G0s2, Galnt15, Gata2, Gbp10, Gbp2, Gbp3, Gbp6, Gbp7, Gbp8, Gcnt1, Gdf10, Gdpd3, Gfpt2, Gimap1, Gimap4, Gkn3, Gm11783, Gm19966,
Golm1, Gp9, Gpihbp1, Gpld1, Gpm6b, Gpr176, Gpsm3, Gpx3, Grem2, Grm3, Gvin1, H2-Aa, H2-Ab1, H2-DMa, H2-Eb1, H2-Q6, H2-Q7, H2-Q8, H2-T23, H2-T24, Hal, Hba-a1, Hbb-b1, Heg1, Heph,
Hfe, Hhex, Hhip, Higd1b, Hopx, Hpse, Hs3st1, Hsd11b1, Hspa12b, Icam1, Icam2, Ido1, Ifi203, Ifi204, Ifi211, Ifi27l2a, Ifi44, Ifi47, Ifih1, Ifit1, Ifit3, Igf1, Igfbp3, Igfbp6, Igh-VJ558,
Ighg, Ighg1, Ighg2b, Igkv6-23, Igkv8-30, Iglc2, Iglc3, Igtp, Iigp1, Il15, Il2rg, Il33, Ildr2, Inmt, Iqgap2, Irf1, Irf6, Irf7, Irgm1, Irgm2, Isg15, Isg20, Isl1, Itgb2, Itm2a,
Itpr3, Jchain, Kcna1, Kcnn4, Kcnt2, Kctd12, Klf2, Klf4, Klhl6, Klk10, Klk8, Krt79, Lamc3, Lcn2, Lgals3bp, Lgals9, Lgi2, Lilrb4a, Lmo2, LOC100038947, LOC100048884, LOC497255, Lpar1, Lpl, Lrp4,
Lrrn4cl, Lsr, Lst1, Lum, Ly6a, Ly6c1, Ly6e, Ly86, Lyve1, Lyz2, Fez1, Mal, Man1a, Man1c1, Marcks, Meox2, Mgl2, Mlf1, Mmp2, Mmp3, Mmrn2, Mndal, Mpeg1, Mrc1, Ms4a4d,
Ms4a6b, Ms4a6c, Ms4a6d, Mthfd2, Mup7, Myl2, Myl3, Myrip, Myzap, Naalad2, Ncf4, Nherf2, Nid1, Nlrc5, Nos3, Nppa, Nrp1, Oas1a, Oas2, Oasl2, Olfml3, Pak3, Pcolce, Pdgfra, Pdk4,
Pdpn, Pecam1, Penk, Pf4, Phlda1, Pirb, Pla2g7, Plac8, Plbd1, Plcg2, Plcxd3, Plscr4, Pnp, Pnp2, Podn, Podxl, Rbp7, Pon1, Ppbp, Mbp, Prg4, Procr, Prss12, Psmb10, Psmb9,
Ptger4, Ptgs1, Pthlh, Ptprb, Ptprc, Ptprr, Ramp2, Raph1, Rasa3, Rasd1, Rasip1, Retn, Rftn1, Rgs10, Rgs17, Rhpn2, Rnase4, Rnf125, Rsad2, Rtp4, S1pr1, Saa3, Samd12, Scara5, Scn7a,
Sdf2l1, Selp, Sema3g, Serpina3g, Serpina3n, Serpinf1, Serping1, Sfrp1, Sfrp4, Spp1, Shank3, She, Shfl, Shisa3, Shtn1, Gda, Slc28a2, Slc43a3, Slco2a1, Slfn2, Slfn8, Slpi, Smoc2, Sncg, Sned1,
Sorcs2, Xdh, Sox17, Sox18, Srgn, Srpx, Stab1, Stap2, Steap4, Stmn2, Sult1a1, Sult5a1, Svep1, Tal1, Tcim, Tek, Tgfbi, Tgtp1, Thy1, Tie1, Timp1, Tmem100, Tmem119, Tmem176a, Tmem176b,
Tmem204, Tmem88, Tnfaip8l2, Tnfsf13b, Lcp1, Trf, Tril, Trim2, Trim30a, Tsc22d3, Tspan11, Twist2, Tyrobp, Ubd, Ucp1, Ugt1a10, Unc45b, Unc93b1, Usp18, Vipr2, Vit, Vsir, Vwf, Wasf1, Wfdc17,
Wnt5a, Xaf1, Xlr4c, Zfp217, Zfp469, Zfp52, Zfp521

Down-regulated or lower (142):
Bdh1 Popdc1 Glb1l2 Tmem38a Mical2 Ppp1r36 Npas4 Gbp2b Chrna1 Ap2a1 Ptprz1 Fads2 A930041H05Rik Nkx3-1 Tpcn2 Mybpc2 Pnck Map2k6 Wdfy1 Pbk Sema3a Lrtm2 P2rx1 Nr4a1 Mfap5
Mybphl Itgb3 Nptx2 Bag2 Tnfrsf11a Ly75 Stk26 Lrrc75b Dsp Sln 2310015D24Rik Popdc3 D630036G22Rik Krt18 Myrf Cap1 Plcb4 Mia Pik3cb Sparcl1 Eln Optc Galnt16 Tes Fhod3
Pwwp3b Cav3 Tyro3 Gm6211 Pam Mtss2 Tgfb2 Jph2 Eppk1 Itga5 Pfn1 Wnt16 Myl7 Des Gpsm2 Myl4 Tubb4a Cela1 Wif1 Dhrs3 Btc Adat2 Sh3rf2 Ctxn1 Gm11627
Tnnt1 Gm13889 Ereg Plaat1 Susd2 Emb Rpl21-ps10 Myl1 2310040G07Rik Ankrd23 Synpo2 C77949 Flnc Polr3d Hamp Actc1 Popdc2 Adam11 Casq1 Fosb Slc16a7 Angptl6 Kcnj15 Lancl3 Dtna
Ccdc62 Cmya5 Dnajb5 Hspa1l Pik3r3 Stum Sost Itih3 AI414108 Kank1 S1pr3 Ankrd1 Obscn Dusp10 Rnd1 Igfbp2 Aknad1 Has3 Igsf9 Rbm45 Rpl31-ps1 Eml2 Sema3c Sobp Ier3
Ppp1r14a Reep2 Cirbp Actg2 Kctd16 Msrb1 4930520O04Rik Slamf9 Mdga1 Tstd3 H2ac19 Cdh6 Mcam Galnt6 Capn3 Sync Unc5d
